CRCGN014_HEPG2_3H:B21
Homo sapiens, Harmonizome dataset Carcinogenome Chemical Perturbation Carcinogenicity Signatures

eugenol 39.8 um perturbation at 3 h in HEPG2 (Carcinogenome)

Set type: small molecule perturbation
Association: gene-small molecule perturbation associations by differential expression of gene following small molecule perturbation
Measurement: gene expression by L1000 assay

Increased expression (27):
- HERC6 (HECT and RLD domain containing E3 ubiquitin protein ligase family member 6)
- ABCC5 (ATP binding cassette subfamily C member 5)
- ANO1 (anoctamin 1)
- AMDHD2 (amidohydrolase domain containing 2)
- NUDT9 (nudix hydrolase 9)
- ETS1 (ETS proto-oncogene 1, transcription factor)
- NR3C1 (nuclear receptor subfamily 3 group C member 1)
- MAMLD1 (mastermind like domain containing 1)
- LOC122526780 (uncharacterized LOC122526780)
- HYOU1 (hypoxia up-regulated 1)
- TREM1 (triggering receptor expressed on myeloid cells 1)
- MX1 (MX dynamin like GTPase 1)
- NOTCH1 (notch receptor 1)
- PPARG (peroxisome proliferator activated receptor gamma)
- MAP7 (microtubule associated protein 7)
- GARRE1 (granule associated Rac and RHOG effector 1)
- MICALL1 (MICAL like 1)
- CXCL2 (C-X-C motif chemokine ligand 2)
- ISG15 (ISG15 ubiquitin like modifier)
- DDX60 (DExD/H-box helicase 60)
- EPN2 (epsin 2)
- CPOX (coproporphyrinogen oxidase)
- RAB21 (RAB21, member RAS oncogene family)
- GFOD1 (Gfo/Idh/MocA-like oxidoreductase domain containing 1)
- TIAM1 (TIAM Rac1 associated GEF 1)
- MYO5A (myosin VA)
- AREL1 (apoptosis resistant E3 ubiquitin protein ligase 1)

Decreased expression (25):
TLR4, YTHDF1, PLK1, CD320, CNDP2, VAT1, THAP11, SLC35F2, HSD17B11, TARBP1, OXA1L, ZNF586, CASP7, IFRD2, CDKN1B, TSPAN4, IARS2, HMGCS1, GNAS, TXNDC9, FGFR4, SNX11, SLC1A4, CD58, PSMD10
